Trascriptome Thyroid Cancer-Induced Macrophages GSE76445 1
Homo sapiens, Enrichr library RNAseq Automatic GEO Signatures Human

Study: GSE76445
Set type: genes differentially expressed between conditions of a GEO RNA-seq study

Up-regulated or higher (250):
TMEM259, ANKRD11, LIPE, TP53I13, FAM110A, HMG20B, PKD1P1, QRICH2, HMOX1, OGFR, SCAF1, HSD17B1, RAB11B, LIME1, ZBTB45, KLHL21, U47924.6, ZFTRAF1, P4HTM, TEPSIN, NELFA, BAIAP2, SBF1, ADAP1, PCNX3,
NR1H2, SPSB1, TTC9, BCL7A, SLC22A20P, OSGIN1, PSMG4, GMIP, TMEM191A, ERF, THAP7, RAVER1, TOR2A, SIRT6, FBXL12, TSSC4, S1PR4, FBRSL1, A1BG, TPGS1, MCC, MAFG, LMF1, COL6A2, MFSD12,
POLR2E, MOB2, TNRC18, H2AX, REXO1, HSD3B1, JUND, NOSIP, PYGM, MAEA, FLNA, HIC2, IRF2BP1, BBLN, ZGPAT, SCRIB, RFX1, PPP1R35, FBXO46, RABEP2, BCL2L2-PABPN1, PBX4, HPCAL1, FBXL19, PLEKHJ1,
PITPNM1, FBXW5, SNAPC4, TICAM1, GIT1, ADGRF1, STK11, TSC22D4, CDK11B, GPSM1, RP5-1187M17.10, RABAC1, ARHGDIA, OSBP2, AIFM2, HDAC5, CARD19, AGRN, AP000347.4, LMF2, ARMC5, MICALL2, SAP25, TCIRG1, CAV2,
GRIP2, AHDC1, AC017081.1, ZNF890P, ABHD16B, CROCC, CNOT3, ADRM1, TEDC1, ZNF628, SELENOH, PPP1R16A, PER1, ARHGAP45, RPP21, LRFN1, COMMD5, UBXN6, TMEM184B, CAPN15, CDC34, LRFN4, EPN1, IER2, MED25,
ZNF688, UBTD1, EVA1B, DNPH1, IER5L, PPP6R2, ZNF48, PANX2, MBD3, ZNHIT2, SNRNP70, PGAP6, TRIM11, MEPCE, CPTP, TPRA1, DYNC2I2, GAK, KLF5, CABYR, PNPLA2, SLC75A1, CECR2, TSPOAP1, TRIM56,
SETD1B, YDJC, CTBP1, CRTC1, FGF23, BICRA, PPP1R12C, DAMA-236L13.20, HSD17B13, CYB5R3, TRADD, RP11-958N24.1, E4F1, CIC, TMUB1, SPATA2L, RP4-669L17.8, SSBP4, CCDC88C, CTSW, PIP5K1C, UBE2J2, ZNF444, FAM229A, ACADVL,
TAOK2, C7orf25, RHPN1, L1CAM, MAFK, SLC52A2, ASPSCR1, YJU2B, BBC3, BCAR3, EP400P1, C19orf25, SCAND1, TOLLIP, KLHL25, MAP3K11, DHX34, CXXC5, FERMT3, ADGB, ANTKMT, NUBP2, YES1, CTDP1, INF2,
SHOX, ZNF425, SF3A2, PLEC, GALNS, ISYNA1, CLCF1, DCHS1, RP11-1212A22.1, UBALD1, ZFPM1, NOTCH3, MYH10, SPI1, ATG4B, MCF2L2, TLR9, PLEKHF1, TRIM73, BCL7C, AC017081.3, DEGS2, DGKZ, RHEX, BANP,
IRF7, FBXL14, TEKTIP1, MZT2B, TOR4A, RAVER2, RP3-403A15.5, MIEN1, TRIR, CRY2, ALDH16A1, MKNK2, SH2D3A, SAFB2, ATP6V0C, PPAN-P2RY11, EGLN2, G6PD, AP5Z1, ASPHD1, APBA3, ESS2, ABHD17A, RP11-274B21.3, DCAF15

Down-regulated or lower (250):
ABCB7, ABHD18, AC015688.3, ACACA, ACE, ACVRL1, ADAMTSL4, ADGRE1, ADNP2, ADPRH, AIF1, APP, ARHGAP18, ASAP2, ATIC, B3GNT5, BCL6, BLOC1S5-TXNDC5, BMP2K, BST1, BTF3L4P2, C10orf55, C17orf75, C1RL, C4orf33,
CAB39, CACNB4, CARD6, CASP1, CCDC125, CCDC170, CCNB1IP1, CCR2, CD1B, CD209, CD300LF, CD33, CD93, CDC23, CENPI, CH17-64J14.4, CISH, CLCN5, CLEC1A, CLEC4A, CLEC7A, CMKLR1, CNBP, COMMD3-BMI1, COPS3,
COX18, CPPED1, CREB5, CRLS1, CRX, CTD-2370N5.3, CTSC, CYP2R1, CYRIA, DAB2, DAP, DCPH1, DIP2B, DLEU7, DPYD, DSC2, DUSP3, EEIG2, EIF2AK1, EIF2B1, EIF2B3, ENOX2, ENPP2, ENTPD1, ERGIC2,
ETNK1, ETV5, FAM135A, FAM217B, FBXL5, FCER1G, FCGR1BP, FCGR2A, FCN1, FERRY3, FKBP14, FNDC3A, FNDC3B, GALNT1, GAS6, GCA, GIMAP8, GLCE, GLUL, GNAQ, GPCPD1, GPR65, GZF1, HACD2, HFE,
HIF1A, HPF1, HRH2, HTATSF1, IFI16, IFI35, IFT70B, IGSF6, IL18, IL6ST, IMPACT, INO80B, INSIG2, IPO11, IPO5, IRF2BP2, KCNE3, KCNJ15, KCTD12, KCTD6, KDM1B, KDM7A, KLF4, KLHL11, KLHL12,
KSR1, LDHAL6CP, LGALS8, LGR4, LILRA5, LMO2, LPP, LRRC8C, LRRC8D, LRRK2, LST1, MAP3K1, MB21D2, MCEMP1, MEFV, MGST2, MLKL, MOB1B, MOB3B, MPEG1, MRC1, MRPL30, MRPL42, MT1F, MT1G,
MYCL, MYO5A, NAGK, NRDE2, NRIP1, NUCKS1, NUP58, OPA1, ORC5, OSTF1, P2RY13, P2RY6, PARP9, PDCL3, PDHX, PEX2, PEX7, PLIN5, PLSCR1, PMP22, PMS2, PNPO, POLK, PROS1, PRRC1,
RAB11FIP1, RAB29, RAB3D, RANBP6, RAPH1, RFX5, RGL1, RHBDD1, RP11-111K18.1, RP11-134F2.7, RP11-206L10.8, RP11-211G3.2, RP11-326A19.5, RP11-497H16.7, RPRD1A, SAAL1, SAMSN1, SAR1A, SAV1, SCPEP1, SERINC5, SEZ6L, SGMS1, SHLD2, SIGLEC5,
SIGLEC7, SLC10A7, SLC25A12, SLC39A10, SLC7A7, SLCO2B1, SLX4IP, SMPDL3A, SNHG28, SNX2, SOCS5, SPA17, SPATA20P1, SPINT2, SPN, SRBD1, SRGAP2B, SSR1, STAC, STK32B, STS, TAGAP, TATDN3, TBCEL, TCAIM,
TCEAL9, TFAM, TGFBR1, TLR2, TMEM236, TRPS1, TSPAN14, UBE2D1, UBE2W, UBE3D, USP32, USP6, VAMP7, VCAN, VPS35, VPS54, WASHC5, WDR11, WDR36, YTHDC2, ZBTB35, ZMYM4, ZNF223, ZNF558, ZNF641
